Compound: 0175029-0000 (part 1 of 2)
Species: Homo sapiens
Database: DSigDB
Evidence: expression signature from Connectivity Map microarrays

Down in MCF7 cells (1487):
AAR2, ABL1, ABRAXAS2, ABT1, ACBD3, ACKR3, ACSL3, ACTMAP, ACVR1B, ACVR2A, ADCY9, ADNP, ADNP2, ADO, ADORA2B, ADSS2, AGAP1, AGFG1, AHCTF1, AHDC1, AHR, AKAP1, AKAP10, AKAP17A, AKAP8,
AKAP9, AKIP1, AKIRIN1, ALKBH1, ALMS1, AMBRA1, AMD1, AMIGO2, AMOTL2, ANGEL2, ANKHD1, ANKHD1-EIF4EBP3, ANKRD11, ANKRD12, ANKRD17, ANKRD46, ANKRD49, ANKS1A, AP5S1, APC, APPBP2, ARAP2, ARF6, ARFGAP1, ARHGAP12,
ARHGAP29, ARHGAP32, ARHGEF10, ARHGEF2, ARHGEF3, ARHGEF7, ARID1A, ARID4A, ARID4B, ARID5B, ARIH1, ARK2N, ARL4A, ARMCX1, ARMCX5, ASAP2, ASB6, ASF1A, ASPM, ASTE1, ASXL1, ASXL2, ATAD2B, ATF2, ATF7IP,
ATG101, ATG14, ATMIN, ATP5F1C, ATP5MF-PTCD1, ATP6V0A2, ATXN2, ATXN7, ATXN7L3B, AUNIP, AURKA, AVPI1, AXIN1, B4GALT5, BACH1, BAG3, BAG5, BAIAP2, BAMBI, BANP, BARD1, BAZ1A, BAZ1B, BAZ2B, BBS10,
BCAR3, BCL10, BCL11B, BCL2, BCL2L13, BCL3, BCL6, BCL7A, BHLHE40, BICD1, BIN3, BLCAP, BLM, BMP4, BMP7, BMPR1A, BOLA1, BORA, BPTF, BRAP, BRCA1, BRCA2, BRD1, BRD2, BRD8,
BRF2, BRINP3, BRIX1, BRPF1, BRWD1, BTAF1, BTBD3, BTG1, BTG2, BTN2A1, BYSL, C10orf88, C11orf68, C1orf174, C1orf216, C21orf91, C2CD2, C2orf42, C6orf120, C7orf25, C8orf44-SGK3, CAAP1, CALHM2, CAMK2N1, CAMSAP1,
CAMTA1, CARD10, CASP7, CASP8, CASP8AP2, CBFA2T2, CBFA2T3, CBLB, CBLL1, CBX4, CCDC15, CCDC59, CCNA2, CCNB1, CCND1, CCNE1, CCNE2, CCNF, CCNG2, CCNL1, CCNT1, CCNT2, CD55, CD58, CDC25A,
CDC42EP2, CDC42EP4, CDC5L, CDC6, CDC7, CDCA4, CDCA8, CDK13, CDK17, CDK9, CDKN1A, CDKN1B, CDKN2C, CDR2, CDR2L, CDT1, CDYL, CEBPA, CEBPB, CEBPD, CEBPG, CEBPZ, CENPA, CENPB, CENPC,
CENPE, CENPF, CENPI, CEP170, CEP350, CEP68, CEP76, CFDP1, CGRRF1, CHAF1A, CHD1, CHD7, CHD8, CHD9, CHERP, CHIC2, CHMP6, CHORDC1, CHST15, CHSY1, CHUK, CISH, CITED2, CKAP2, CKS2,
CLASP2, CLDN4, CLK1, CLK3, CLK4, CLN8, CLP1, CLPX, CNOT2, CNOT4, CNOT8, COA7, COIL, COX20, CPSF7, CPTP, CREB1, CREBBP, CREBZF, CRKL, CROCCP2, CRTC3, CSNK1D, CSRNP2, CSTF1,
CSTF2T, CSTF3, CTBP2, CTCF, CTTN, CUL1, CUL2, CXCL12, CYBC1, CYREN, DBF4, DCLRE1B, DCLRE1C, DCP1A, DDI2, DDIT4, DDX10, DDX11, DDX12P, DDX17, DDX28, DDX31, DDX52, DENND10, DENND10P1,
DENND4B, DET1, DGCR2, DGKD, DHX32, DIDO1, DIP2C, DIPK1A, DKK1, DLC1, DLX2, DNAAF2, DNAJA1, DNAJB1, DNAJB9, DNAJC16, DNAJC2, DNAJC22, DNAJC6, DNTTIP2, DOLK, DOP1A, DPF2, DR1, DSCC1,
DSN1, DTL, DTWD1, DUSP1, DUSP11, DUSP14, DUSP4, DUSP7, DVL2, DYRK1A, DYRK2, E2F3, E2F6, E2F8, E4F1, EAF2, EDRF1, EED, EEF2KMT, EFNA1, EFNA4, EFNB2, EGLN1, EGLN2, EGR3,
EHBP1, EHD1, EHHADH, EIF2AK3, EIF4A1, EIF4A2, EIF4EBP3, EIF4ENIF1, EIF5, ELF1, ELF2, ELF3, ELMO2, ENC1, ENTPD1-AS1, EP300, EPHA4, EPN3, EPPK1, EPS15, ERBIN, ERCC6L, ERF, ESF1, ESPL1,
ESS2, ETAA1, EXO1, EXOSC2, EXOSC4, EXOSC9, F2RL1, F8A1, F8A2, F8A3, FADD, FAM111A, FAM193A, FAM222B, FAM50B, FAM53C, FAM86B1, FAM86B2, FAM86C1P, FAM86DP, FAM86FP, FAN1, FANCA, FANCF, FANCL,
FASTKD3, FASTKD5, FBXL12, FBXL14, FBXL18, FBXL5, FBXO11, FBXO28, FBXO34, FBXO38, FBXO42, FBXO46, FBXO5, FEM1B, FEM1C, FEN1, FGFR3, FICD, FIP1L1, FJX1, FKBP15, FLAD1, FMR1, FNBP4, FNIP1,
FOSL2, FOXA1, FOXD1, FOXJ3, FOXK2, FOXO3, FOXO3B, FRAT2, FTSJ3, FUT4, FUT9, FZD2, FZD5, GABPB1, GABPB1-IT1, GADD45A, GADD45B, GAS2L1, GATA2, GATA3, GATA6, GCC1, GCH1, GCLC, GEMIN2,
GEMIN4, GEMIN6, GGA3, GGNBP2, GIGYF2, GIN1, GINS1, GINS3, GLUL, GMEB2, GMPS, GNE, GNL2, GNL3, GOLGA1, GOLGA3, GOLGA4, GOLGA5, GOLPH3, GOLPH3L, GON4L, GOSR1, GPATCH1, GPATCH2, GPATCH8,
GPN2, GPR37, GPRC5C, GRHL2, GRWD1, GSE1, GTF2B, GTF2E1, GTF2H2, GTF2H2B, GTF2IRD1, GTF3C2, GTF3C4, GTPBP3, GTPBP4, GTPBP8, GUSBP3, GUSBP9, H2AX, HAUS3, HCFC2, HDAC4, HDHD3, HEATR3, HEATR6,
HERPUD1, HES1, HEXIM1, HILPDA, HINFP, HIVEP1, HJURP, HMG20A, HMGXB4, HMMR, HNRNPA1, HNRNPD, HNRNPL, HOXA5, HOXC13, HOXC6, HPS6, HSD17B7, HSF2, HSPA1A, HSPA1B, HSPA2, HSPBAP1, HSPE1-MOB4, ICE1,
ID1, ID2, ID2B, ID3, IER2, IER5, IFNGR1, IFRD1, IGF1R, IMP3, INAVA, ING1, ING2, ING3, INO80B, INPP5A, INSIG1, INTS15, INTS5, INTS6, INTS7, IP6K1, IP6K2, IPPK, IQCE,
IQSEC1, IRF2, IRS1, IRX4, IRX5, ISG20L2, IST1, ITGB1BP1, IVNS1ABP, JADE1, JADE2, JAG2, JARID2, JMJD1C, JMJD6, JRK, JRKL, JUN, JUND, KANK1, KANK2, KANSL2, KAT6A, KAT6B, KAT7,
KATNA1, KAZN, KBTBD2, KBTBD4, KDM2A, KDM3A, KDM4B, KDM5B, KDM6A, KEAP1, KHDC4, KHNYN, KIAA0232, KIAA0485, KIAA0513, KIF11, KIF18A, KIF18B, KIF23, KIF2A, KIFC1, KIN, KLF10, KLF11, KLF4,
KLF5, KLF6, KLHDC10, KLHL18, KLHL20, KLHL22, KLHL26, KLHL9, KMT2A, KMT5B, KNOP1, KNTC1, KPNA3, KRCC1, KRIT1, LARP4B, LCMT2, LDLR, LEMD3, LGR4, LHX2, LIN37, LINC00921, LIPT1, LOC100272216,
LOC100505991, LOC100506639, LOC100630923, LOC100653061, LOC101060181, LOC101060521, LOC613037, LOC642846, LPAR2, LRCH3, LRIF1, LRIG2, LRP8, LRRC8B, LRRC8D, LUC7L3, MACIR, MAD2L1BP, MAFB, MAGEF1, MAGI1, MAK16, MAML1, MAMLD1, MAP1S,
MAP3K4, MAP3K5, MAP3K9, MAP4K3, MAPK6, MAPKAPK5-AS1, MARCHF3, MARCHF7, MAT2A, MAU2, MAVS, MBD4, MBP, MCL1, MCM10, MCM3AP-AS1, MCM9, MCMBP, MDC1, MDN1, MEAK7, MECP2, MED13, MED17, MED7,
MEF2A, MEIS1, MEIS3P1, MEN1, MEPCE, METTL1, METTL13, METTL18, METTL4, MFAP3L, MGA, MGAT1, MGAT2, MID1IP1, MIEF1, MIOS, MIR1248, MIR1257, MIR943, MIS12, MKRN2, MLH3, MLX, MMACHC, MMD,
MNT, MNX1, MOAP1, MOB4, MOCS3, MOGS, MORC2, MORC3, MPHOSPH10, MPHOSPH9, MRFAP1L1, MRGBP, MRM2, MRM3, MROH7, MROH7-TTC4, MRPL46, MRPS30, MRPS31, MRTFB, MSANTD2, MSH6, MSL2, MSX2, MTERF1,
MTERF3, MTF1, MTF2, MTHFSD, MTMR3, MYB, MYC, MYD88, MYLIP, MYNN, MYO10, N4BP1, N4BP2L2, NAA16, NAA38, NAA60, NACA, NACC2, NAMPT, NAP1L2, NAT1, NCBP3, NCK1, NCOA3, NDC80,
NDE1, NDEL1, NDUFAF4, NEDD9, NEIL3, NEK1, NELFA, NET1, NFATC1, NFE2L2, NFIL3, NFKBIE, NFX1, NFYA, NFYB, NGDN, NGLY1, NIF3L1, NIPBL, NKAPD1, NKIRAS2, NKRF, NMT1, NOAZFP, NOC3L,
NOL11, NOL3, NOL8, NOL9, NOP16, NOP2, NOTCH2NLA, NPAT, NPIPB11, NPIPB3, NPIPB4, NPIPB5, NPY1R, NR2C1, NR2F2, NRBF2, NRF1, NRIP1, NSMCE4A, NSUN3, NT5C1B-RDH14, NUAK1, NUAK2, NUDT4, NUDT4B,
NUFIP1, NUP153, NUP210, NUP62, NXT1, OBI1, OFD1, ORC5, OSBPL11, OSER1, OSGIN2, OSR2, OVOL2, OXLD1, OXSM, P2RY2, PAFAH1B1, PAGR1, PAIP1, PALB2, PANK3, PAQR4, PARP2, PASK, PATZ1,
PCBP2, PCDHA1, PCDHA10, PCDHA11, PCDHA12, PCDHA13, PCDHA2, PCDHA3, PCDHA4, PCDHA5, PCDHA6, PCDHA7, PCDHA8, PCDHA9, PCDHAC1, PCDHAC2, PCF11, PCGF1, PCYOX1L, PDCD6, PDCL, PDGFA, PDLIM5, PDP1, PDS5B,
PDZRN3, PELO, PER2, PEX11A, PEX11B, PEX12, PEX13, PEX14, PFKFB3, PGAP1, PGRMC2, PGS1, PHF20, PHF3, PHIP, PHLDA1, PHLDA3, PHLPP2, PI4K2A, PIAS1, PIAS4, PIGA, PIGC, PIGV, PIK3R1,
PIK3R3, PIKFYVE, PITPNB, PLAGL2, PLCG2, PLEKHA5, PLEKHF2, PLK1, PLK2, PLK4, PMAIP1, PMM2, PMS1, PNN, PNRC1, PNRC2, POGK, POGZ, POLA2, POLD3, POLE2, POLG2, POLQ, POLR1C, POLR1G,
POLR3B, POLR3C, POLR3E, POLR3F, POM121, POM121C, POP1, POP7, PPAN, PPAN-P2RY11, PPFIA1, PPIG, PPIP5K2, PPM1B, PPM1D, PPP1R10, PPP1R12A, PPP1R13B, PPP1R13L, PPP1R3D, PPP1R8, PPP2R2A, PPP3CB, PPP4R3B, PPRC1,
PPWD1, PRCC, PRDM2, PRDM4, PRDX2, PREB, PRIM1, PRKAA1, PRKAB1, PRKCZ, PRKD2, PRKRIP1, PRMT2IP, PRP4K, PRPF3, PRPF38B, PRPF39, PRR15L, PRR3, PRUNE1, PSMA2, PSME4, PSRC1, PTCD1, PTER,
PTPMT1, PTPN3, PTRH2, PUM1, PUM2, PUS3, QRICH1, QTRT2, RAB20, RAB35, RAB4B-EGLN2, RAB9A, RABIF, RAD50, RAD51AP1, RAD54B, RAD9A, RAE1, RANBP2, RANBP6, RAP1GAP2, RAP2B, RAPGEF2, RAPGEF6, RARA,
RARS1, RASGRP1, RBBP6, RBM12, RBM12B, RBM15, RBM15B, RBM22, RBM25, RBM34, RBM39, RBM48, RBM4B, RBM5, RBM7, RCL1, RCOR1, RDH14, REEP1, RELA, RESF1, REST, REV1, REV3L, RFC1,
RFWD3, RGPD3, RGPD4, RGPD5, RGPD6, RGPD8, RGS16, RGS19, RGS3, RHOB, RHOBTB1, RHOT1, RIC8B, RIF1, RIOK2, RIOX1, RIPK1, RIPK4, RLF, RMI1, RND3, RNF103, RNF111, RNF113A, RNF139,
RNF146, RNF19B, RNF24, RNF25, RNF34, RNF38, RNF4, RNF41, RNF8, RNFT1, ROCK2, RPAP3, RPL10, RPL17, RPL17-C18orf32, RPL23, RPL37A, RPP14, RPP25, RPP38, RPRD2, RPS6KA3, RPUSD2, RRAS2, RREB1,
RRM2, RRP1B, RRP8, RRS1, RSBN1, RSF1, RSRC2, RSRP1, RTF1, RUFY2, RWDD2A, RYBP, S100PBP, SAC3D1, SACS, SAP130, SAP30, SART3, SAXO6, SBNO2, SCAF8, SCO2, SCYL3, SDHAF1, SEC23IP,
SEC24B, SEC62, SEH1L, SEL1L2, SEMA4C, SENP5, SERTAD2, SERTAD3, SETD1B, SETD2, SETD5, SETDB1, SETX, SF1, SFMBT1, SFN, SFSWAP, SGK1, SGK3, SGMS1, SH2D4A, SHB, SHOC2, SHQ1, SHROOM2,
SIAH1, SIAH2, SIK3, SINHCAF, SIRT1, SIRT7, SLC10A3, SLC12A7, SLC19A1, SLC19A2, SLC20A1, SLC24A1, SLC25A12, SLC25A16, SLC25A36, SLC25A44, SLC29A2, SLC29A3, SLC2A10, SLC30A1, SLC35A5, SLC35F6, SLC38A2, SLC5A3, SLC61A1,
SLF2, SMAD1, SMAD3, SMAD4, SMAD7, SMAGP, SMC3, SMG8, SMUG1, SMURF1, SMURF2, SNAPC1, SNAPC3, SNIP1, SNORA21, SNORA4, SNORA48, SNORA63, SNORA67, SNORA70, SNORA81, SNORD10, SNORD19B, SNORD2, SNORD58A,
SNORD58B, SNORD58C, SNRK, SNRNP35, SNW1, SOBP, SOCS2, SOCS6, SON, SOS1, SOX13, SOX4, SPAST, SPATA2, SPATA2L, SPC25, SPECC1L, SPEN, SPOUT1, SPRED2, SRGAP2, SRGAP2D, SRRD, SRSF10, SRSF3,
SRSF4, SRSF6, SRSF7, SS18L2, SSBP2, SSH1, SSX2IP, ST3GAL1, STAM, STARD13, STARD7, STAU2, STC2, STIL, STK10, STK17A, STK39, STRADA, STRN3, STX18, STXBP1, SUOX, SUV39H1, SVIL, SWAP70,
SYNCRIP, SYNJ1, SYNJ2, SYNM, SYNRG, TACC1, TACC2, TAF1A, TAF1D, TAF4, TAF5, TAF5L, TAF7, TAF9, TANC2, TARDBP, TASOR, TASOR2, TBC1D10B, TBC1D12, TBC1D2B, TBC1D30, TBC1D31, TBCC, TBK1,
TBL1X, TBL2, TBP, TBPL1, TBX2, TCF12, TCF7L2, TDG, TECPR2, TEFM, TENT4A, TENT5A, TERF2, TEX10, TFAP2A, TFAP2C, TFB2M, TFIP11, TGIF1, TGIF2, TGS1, THAP10, THAP11, THAP7, THBD,
THEM6, THUMPD1, TIA1, TIAL1, TIAM1, TICAM1, TIGAR, TIMM22, TIMM9, TIPARP, TIPIN, TLCD3A, TLE1, TLE3, TLK2, TMEM11, TMEM127, TMEM131L, TMEM177, TMEM185B, TMEM186, TMEM223, TMEM39A, TMEM51, TMEM70,
TMF1, TMPO, TNFAIP8, TNFRSF10B, TNFRSF12A, TNFRSF1A, TNKS2, TOB1, TOB2, TOGARAM1, TOMM70, TOPORS, TOR1AIP2, TP53BP2, TPBG, TPTE, TRA2A, TRAF3, TRAF3IP2, TRAF4, TRAF5, TRAM2, TRAPPC10, TRAPPC12, TRAPPC14,
TRIB1, TRIB3, TRIM13, TRIM24, TRIM26, TRIM27, TRIM32, TRIM33, TRIM52, TRIM62, TRMO, TRMT1L, TRMT61B, TROAP, TRPS1, TSC1, TSC22D1, TSC22D2, TSEN2, TSKU, TSLIG2, TSPYL4, TSPYL5, TSSC4, TSSK2,
TTC17, TTC4, TTF1, TTI1, TTI2, TTK, TTLL4, TUBD1, TUBGCP3, TUFT1, TULP3, TUT7, TWNK, TXLNA, TXNIP, TYW2, U2SURP, UBAP1, UBC, UBE2B, UBE2I, UBE2O, UBE3A, UBL4A, UBN1,
UBR5, UBXN7, UGCG, UIMC1, UMPS, URB2, URGCP, USP1, USP13, USPL1, UTP11, UTP14A, UTP14C, UTP18, UTP20, UTP25, UTP3, UVRAG, VANGL1, VAV3, VDR, VEGFA, VEZF1, VPS37B, VPS37C,
VPS72, WAC, WAPL, WBP1L, WBP4, WDR37, WDR43, WDR44, WDR47, WDR48, WDR5B, WDR70, WDR74, WEE1, WIPF2, WSB1, WTAP, WWC1, WWC3, XBP1, XPC, YRDC, YTHDC1, YTHDF1, YTHDF2,
YTHDF3, ZBED5, ZBED8, ZBTB1, ZBTB10, ZBTB11, ZBTB14, ZBTB24, ZBTB3, ZBTB35, ZBTB40, ZBTB43, ZBTB5, ZBTB7A, ZC3H13, ZC3H14, ZC3H3, ZC3H4, ZC3H7B, ZCCHC10, ZCCHC14, ZCCHC2, ZCCHC8, ZFAND5, ZFC3H1,
ZFP36, ZFP36L1, ZFP36L2, ZFP64, ZFX, ZFYVE16, ZGPAT, ZHX2, ZIC1, ZKSCAN4, ZKSCAN5, ZMIZ1, ZMYM1, ZMYM2, ZMYND8, ZNF107, ZNF12, ZNF14, ZNF140, ZNF142, ZNF143, ZNF146, ZNF148, ZNF160, ZNF165,
ZNF174, ZNF180, ZNF184, ZNF189, ZNF195, ZNF200, ZNF202, ZNF217, ZNF22, ZNF23, ZNF232, ZNF239, ZNF24, ZNF26, ZNF263, ZNF266, ZNF267, ZNF273, ZNF274, ZNF281, ZNF282, ZNF292, ZNF3, ZNF302, ZNF318,
ZNF322, ZNF324, ZNF394, ZNF408, ZNF410, ZNF430, ZNF44, ZNF443, ZNF45, ZNF451, ZNF473, ZNF500, ZNF512B, ZNF518A, ZNF557, ZNF562, ZNF586, ZNF587, ZNF587B, ZNF629, ZNF638, ZNF638-IT1, ZNF654, ZNF668, ZNF672, ZNF675,
ZNF7, ZNF764, ZNF79, ZNF84, ZNF85, ZNHIT6, ZSCAN16, ZSCAN32, ZSCAN9, ZXDC, ZZZ3

Up in MCF7 cells (368):
ABHD14A-ACY1, ACACA, ACOT7, ACTA2, ACTL8, ACTR2, ACY1, ADPRM, AEN, AGA, AIDA, AKR1C1, ANXA9, AP1S1, AP1S2, AP3S2, API5, APOLD1, AQP3, ARF1, ARL1, ARPC4, ARPIN-AP3S2, ASB7, ASMTL,
ASPH, ATF2, ATF3, ATP2C1, ATP5F1C, ATP6AP2, ATP6V1A, B3GNT2, BAD, BBLN, BCKDHB, BCL10, BDH2, BIRC5, BLNK, BLTP2, BMAL2, BORA, BTG2, CALU, CAT, CAV1, CAV2, CCDC88C, CCNG2,
CCNL2, CCNT1, CD46, CD59, CDH1, CDKN1A, CDYL, CELF1, CGA, CHP1, CLDN4, CLIC4, CLK1, CLK3, CLK4, CLP1, CNN2, CNOT4, CNOT8, COMMD10, COPA, COX15, CPE, CPT1A, CTC-338M12.4,
CTSK, CTTN, CYB561, CYP1A1, DBT, DCTD, DCTN4, DDIT4, DDX3X, DHRS2, DHX9, DIDO1, DIS3, DNASE2, DNPH1, DUT, ECHDC2, EED, EGR1, EIF2S3, EIF5A, ENO1, EPB41L2, EPHA2, ESR1,
EXOC5, FAM120C, FAS, FASTKD5, FBXL5, FBXL8, FBXW7, FDXR, FEM1C, FH, FHL1, FKBP1A, FOSL1, FUBP1, FZD6, GADD45A, GATD3, GDAP1, GDF15, GGA2, GINS4, GJA9-MYCBP, GLRX3, GLUD2, GM2A,
GNB5, GNL3L, GNS, GPATCH2L, GPR87, GPRASP1, GPS1, GPX3, GSTM4, GTF3C2, GUCA1B, GULP1, H2AC4, H2AC6, H2AC7, H2AC8, H2BC10, H2BC12L, H2BC17, H2BC21, H2BC4, H2BC5, H2BC6, H2BC7, H2BC8,
H2BC9, H3C1, H3C10, H3C11, H3C12, H3C2, H3C3, H3C4, H3C6, H3C7, H3C8, H4C1, H4C11, H4C12, H4C13, H4C14, H4C15, H4C16, H4C2, H4C3, H4C4, H4C5, H4C6, H4C8, H4C9,
HLA-B, HLA-DQB1, HLA-DRB1, HLA-DRB3, HLA-DRB4, HLA-DRB5, HLA-G, HNRNPA3, HSDL2, HSF4, ID3, IFI27, IFI6, IFNGR1, IL13RA1, IL6ST, ILF3, ILRUN, IP6K2, KLF3, KLF6, KLHDC10, KLHL20, KPNA4, KRT13,
KRT7, KRT86, LAMP1, LGALS3BP, LIF, LIMK2, LINC00273, LINC00921, LINS1, LOC100652930, LOC100996724, LOC100996761, LOC157562, MACROH2A1, MAGT1, MAP2K2, MAP2K4, MAP3K7, MAPK1, MARCHF6, MARS1, MDK, MDM2, MFAP2, MIEF1,
MIR1204, MIR22, MIR22HG, MIR3620, MIR612, MLLT10, MR1, MSANTD2, MXRA7, MYCBP, N4BP2L2, NADK, NAPA, NCALD, NCK1, NDRG3, NEAT1, NFYA, NGDN, NIPBL, NNT, NPEPL1, NR3C1, NSD2, NUP160,
NXT2, OLFML3, OSER1, OTUB1, PABPN1, PAPOLA, PARD6B, PCSK1N, PDE4DIP, PGAP1, PIK3R3, PLPBP, PMAIP1, PON2, PPM1D, PPP2R5C, PPP4R3A, PRKAB1, PRKAB2, PRP4K, PRPF31, PSMB2, PSMD11, PSMD9, PSME4,
PVT1, QKI, QRSL1, RAB22A, RABAC1, RAC3, RALB, RBM15, RBM48, RC3H1, RC3H2, RFX7, RHOBTB3, RNF141, RNF146, RRM1, S100A4, SAP18, SAT1, SCAMP1, SCD, SDHC, SEC23A, SERPINB5, SERPINF1,
SESN1, SF1, SFPQ, SGPP1, SH3BGRL, SIRT2, SKAP2, SLC30A1, SLC35A2, SLC75A1, SLC7A11, SMAD5, SMIM7, SNIP1, SOCS5, SPCS3, SPTLC1, STAT1, STIP1, STX16-NPEPL1, SUN1, SUSD6, TAB2, TAF9B, TARDBP,
TCF25, TFPI, TIGAR, TMED2, TMEM160, TMEM183A, TMEM183BP, TMEM230, TMEM259, TNFRSF10B, TPGS2, TPP1, TRAF4, TRAPPC6A, TRIM29, TSPAN1, TSPAN3, TSPAN31, TSPAN4, TUBGCP2, TXNIP, UBE2H, UTP25, VAMP3, VARS1,
VCPIP1, WDR1, WDR45, XPNPEP1, XPO7, YKT6, ZBTB43, ZCCHC4, ZFAND5, ZMAT3, ZNF211, ZNF24, ZNF263, ZNF337, ZNF510, ZNF654, ZNF767P, ZNF79

Down in PC3 cells (3325):
USP10, SNX11, GPSM2, ZNF451, SAV1, PIK3R1, CDYL, BBS10, PARP2, TTLL7, PRPF38B, RBM28, TGS1, ZNF165, RGPD8, CBLL1, ZNF813, TRAPPC10, TUT7, PFKFB3, EPHA2, MOCS3, CCN2, YJU2B, CDK1,
MRFAP1L1, PISD, CUTC, RNMT, KRAS, PPARD, RARA, UBE4B, RIOX1, NAA16, RAB11FIP1, RACGAP1, GOLGA1, GOLGA8F, ZBTB25, TAF4, NUP62, HTRA2, PGS1, KCMF1, TMEM51, DOP1A, URGCP, ACTMAP, LIG4,
C1orf216, TRADD, EIF4E, SLC38A2, SNORD96A, H1-3, SLC26A6, MEAF6, GSE1, ZNF277, FARS2, STAT1, CAMSAP1, PTER, SH3BP4, USP21, ATP5PO, CAND1, ZC3H7B, CARS1, GAB2, H3C6, KANSL2, PCIF1, PRAME,
H4C3, CDT1, SRSF7, ANKRD12, AHDC1, POLM, RETREG3, RNF103, IPO7, WT1, ABI3BP, TLK1, TNFRSF1A, CLUHP3, UBE3A, SRPK2, RBPJ, PPP2R5E, SLC19A2, SLC23A3, MIR4656, ELK3, NUP42, HEATR6, PALB2,
KANK1, PPM1H, ARK2N, ZHX3, TXLNA, TMEM168, VEZF1, CAPN7, CEP85, ADNP2, STX6, CEP76, OFD1, CDCA4, CUL2, USP8, CLK2, OXSR1, RASSF7, SPIN2A, NOP16, AXIN1, HMGB2, BYSL, PLEKHA5,
ABCF3, MAVS, MNAT1, FAM53C, MIA2, KAT6A, STAG1, FAM50B, GINS3, TPST1, SUCO, EIF2S1, TM9SF1, PHACTR4, AASDHPPT, LHX2, ARHGAP29, TRIM37, TBK1, CDKN1C, COX4I1, GLRX2, LRRC47, JADE1, SNHG17,
MATCAP2, FAM169A, FANCA, TGDS, ZNF160, NOTCH2NLA, SLC20A1, ATXN7L3B, DTX4, DDX5, ILKAP, ZBTB44, TRMT1L, NGDN, PTGER2, RAD54L, HSPE1-MOB4, SYDE1, CAPN2, TAF5, UTP3, PSMA2, TBC1D3C, CCNB2, MARK2,
TTBK2, ZNF710, GATA2, NEMF, SPATA2L, MED23, CEP72, ABHD5, CLK4, RAP1GAP2, POLR2D, ATG16L1, SRSF8, REV3L, TPST2, WASF1, RGL1, SRSF1, ZNHIT2, ESPL1, C21orf91, VPS72, GRAMD1B, SLC35E1, RASSF1,
SPTLC2, C11orf68, ATP6V1B2, DUSP1, EIF3M, ZNF274, PHF20L1, PDS5B, ELF1, IL6R, MIR3658, TOR1AIP1, MISP, ID1, MLXIP, PIAS4, WDR55, RABGEF1, RHOG, RFC3, PELP1, TEX30, PCDHA2, MBOAT7, MOSPD2,
MTCL2, ALAS1, TUFT1, SLC25A16, ZNF143, PCNA, GIT2, MSANTD2, KDM2A, MT1H, KLHDC3, ZFTA, DCUN1D4, KHNYN, HRH1, CFDP1, ZNF430, DDX28, TULP3, PLEKHA1, VIPAS39, RIF1, NFE2L2, WIPF2, XPO1,
INAVA, TRIM68, CDC40, CPTP, ANKS1A, DZANK1, FUT4, MIR1292, MED13L, MOAP1, LMNB1, CREBBP, ENO1, TFAP2C, PRRG1, COQ10B, NLE1, SON, TSKU, PVR, TUSC2, SETD6, COG8, PPM1B, FMC1-LUC7L2,
MALT1, SLC25A13, PIKFYVE, GON4L, SMAD1, FOXA1, BTG1, TXNRD1, GALNT3, DNAJB4, NPIPB11, TIMM22, GTF3C3, AIRIM, DOLPP1, SEC24B, NIP7, ERCC5, RUNX1-IT1, STAG3L1, TMCC1, HAUS2, MGAT2, ELF2, KATNA1,
GOLGA5, KCTD3, APC, ARHGEF5, DYNC1LI1, H3C4, AAK1, ZNF552, RHOBTB2, PLEKHA6, YLPM1, TSC22D2, THAP9-AS1, CENPF, TTC13, NDUFB8, PSME4, CCDC68, WASHC4, RBM12B, GATC, PAX6, FOXO1, SPATA2, CENPN,
PIK3C2B, PCNX1, NR3C1, MTMR3, FANCL, SQLE, DDIT3, TBC1D8, CXCL8, SLF2, DPH2, ZC3H15, PPIG, C2CD2L, ZDHHC11B, MIR22, EOLA1, ZBTB1, PPFIA3, WDR76, AKAP10, TTF2, DDIT4, PARVA, YRDC,
TRIP11, PTX3, UBE2S, BAZ1B, POLR1B, PRPF3, RAB5A, TAF1D, CEP290, AHR, TBC1D3F, KAT5, RNF44, TBPL1, RSRC2, ZNF589, SP140L, ZMYND8, C1QTNF3-AMACR, PRDM10, UIMC1, ARID4A, SNORA48, KLC1, ATAD2,
ZNF84, NCAPG, RBBP6, CKS2, FAM193A, FLCN, TRAF4, PPFIBP1, SLC12A7, TBL2, WWP1, KIF16B, LOC100506403, ITPKB, FBXO34, MSTO1, HERC4, PDCL, HMG20A, LYST, MED20, IKBKG, YTHDC1, AGPS, B4GALT5,
TXNL1, CHST3, LARP6, ARMC7, CEBPB, AHCTF1, LOC101060321, VGLL4, BUB1B, ZMYM1, LIMK2, PBX3, AP5Z1, ECPAS, EML4, MTPAP, MED1, DDX18, NRBF2, VRK3, SPHK2, MKRN2, MTAP, RSBN1, PNRC1,
WWTR1, TOR1AIP2, PAIP1, SFMBT1, PIK3C3, PCDHA5, CHERP, EXPH5, NBPF9, PSMG2, MAST4, PTCD1, PCDHAC2, ZNF426, HK2, ZNF606, TBCC, SASH1, RNF6, JMJD4, CHIC2, GTPBP2, SNHG3, CCHCR1, BMAL1,
ASXL1, USP46, NGLY1, TMEM80, CASP6, LOC100506639, CNOT2, NEDD9, PARG, ZNF446, FEM1C, USP6, SHROOM2, PLIN2, HEATR3, C1orf116, TRAPPC3, EDRF1, RFC4, PPP3CB, GCFC2, ZNF24, PIK3R3, GCC2, TRAK2,
PAK6, DCLRE1A, CCNE2, HMOX1, LRCH3, EXT1, TUT4, FAIM, SMAD6, FNBP1L, PMS2CL, RBM4B, POLA2, KIAA0485, RAB2A, SIK3, NUP214, ORC2, TEFM, CLCF1, ATG2B, KAT7, CREM, TOE1, PMAIP1,
ZNF112, GNAI1, ZNF16, IFNAR2, TBC1D3H, ZNF280D, PHLDA3, RBM39, EIF3A, SLC19A1, ZNF814, EHBP1, CDC14B, ZNF394, GTSE1, LIPT1, CDC25C, TBC1D12, CBX6, UBN1, KMT2A, PKP4, FBXW11, CDC73, PCDHA12,
NAA35, KIF18A, RCHY1, SCAF8, UNC45A, HAUS6, ATP6V0A2, RBM26, GPR37, INVS, CSTF2T, ADNP, EMC8, GOLPH3L, NPIPB4, MOGS, POLD3, LUZP1, COPE, RNF4, HIPK1, PWP1, TCF12, NOL11, PRKRIP1,
GPRC5C, CDC5L, XRCC2, FANCF, TWIST1, RNF115, HIF1AN, ZNF83, CEP350, LRRC8E, BRF2, TBP, RAD51AP1, C5orf22, ZNF614, CNOT3, DUSP2, TIMM44, TTC28, BRAP, CCNA2, PCNX4, VPS37A, MLX, ATF2,
ZNF107, CBX8, BRIX1, MLH3, FCF1, SH2D4A, BACH1, DNAJA1, THAP7, PUS1, KRCC1, CHST10, ZNF264, OTUD3, WNT5A, BRWD1, TTK, CTH, DPH1, ENPP4, GOSR1, TTC23, YY1AP1, FUBP1, CDC6,
FERRY3, CCNT2, PPP2R2A, NLRX1, ZNF322, SSH1, MPPE1, NCOR2, MAP7, SHCBP1, RALGDS, S1PR1, LOC101060181, PHIP, PRP4K, SYNJ2, WDR43, ZNF202, HCFC2, DUSP5, ZNF133, PTPN3, HIVEP2, JOSD1, TP53BP2,
MELK, MIS12, TANC2, SH3TC2, SENP5, TMEM165, ZEB1, RNF25, TNK1, F8A3, RALGAPB, TTI2, TIMM10B, TAF6L, SNX2, METTL2A, KRABD4, SLC35C1, PDSS1, TYW2, MUL1, GGPS1, PA2G4, CLDN4, TRIAP1,
BCAR3, HBP1, PMP22, TIMM8A, CACTIN, RHOT1, ACTR5, LOC100505991, CCP110, WDR44, HMGXB3, SBNO1, SIX1, ZNF12, ZCCHC24, PTPN2, SGMS1, TFB2M, LRRC42, PARP16, PPM1D, EBAG9, PEX13, RNF24, EGLN2,
ATR, MPHOSPH9, SERPINB8, USP15, DND1, PHF11, SPRY2, ARAP2, TFAP2A, SOCS1, ZC4H2, RPS6KC1, SPDL1, PRKAB1, MTERF1, BET1, TSC22D3, GADD45B, H3C7, PKM, CYP2R1, NEIL3, ASPM, MRS2, ZNF195,
EIF4B, DTWD1, MIR22HG, NUDT4, XBP1, MAFF, KDM3A, ORC1, NAP1L3, ZNF623, POLR1F, CYP27B1, CCDC59, BSDC1, POLG2, JUN, HSPA13, NSDHL, ZNF544, KDM4B, FBXO38, MAP4K5, H4C12, RPP14, HELZ,
MRPS31, BDNF, PPP2R2D, SIRT1, ARFGEF1, MIR1248, INPP1, SNORD58C, RBM15B, CRLF3, CHD8, CEP55, PLEKHF2, TCEAL1, ZNF184, SNORD19B, ZCCHC8, FKBPL, GTF3C2, SNAPC3, OTUD4, SOX9, PTPMT1, NFRKB, WSB1
